Organism: Homo sapiens
Source: Enrichr library RummaGEO DrugPerturbations 2025
Set type: genes differentially expressed after treatment with a drug or compound
Resource: https://rummageo.com/

Up-regulated or higher (308):
SAMD9, FRMPD3, GPR160, SIX1, PODXL2, DNAJC12, ADGRL1, NINJ2, KIF20B, CCM2L, NXPH4, OR5H6, PTP4A3, TFDP2, MGST2, TMPRSS3, NLGN2, CTSF, RASGRP2, ZNF816-ZNF321P, SLC25A23, BMP7, ADD2, SOBP, B4GALT6,
ALKBH3, PHF20L1, UMODL1, GALNT1, TBC1D4, TESPA1, OVCH1, PPCDC, LRP6, OR5H2, GTSF1, RGPD2, DCN, TMEM130, AQP7B, CORO1C, GADD45A, GAL3ST3, BMP1, RCAN2, ISG20, ZNF57, MRO, ALPK1, PCGF2,
TNFSF8, FSTL1, CLTCL1, WIPI1, PDZRN4, NCAM1, HOXC4, STXBP1, CRADD, HNRNPLL, SOX2, SCAPER, AKAIN1, POTEA, LILRB1, RUBCNL, RASA4, TG, ABCA6, ITGB1, ARL4A, TBC1D2B, CACNA2D1, MEIS1, TMED5,
PIEZO1, GNAZ, PTEN, LINC02798, VCX, MPST, MGAT5B, CHST15, RTKN, TCF24, MYH11, DAPL1, CREG1, METAP2, TMPRSS15, BRSK1, C2orf81, AUTS2, NR2F1, DOK7, MBOAT2, EVC, PDE8A, LTK, OCRL,
MRPL23, WASF1, SUSD3, WNK2, FAM86B2, FBXL14, TMTC2, SOS1, RB1, MC4R, SYK, NCKAP5, SYNE3, RASGRF2, CHD7, ARHGAP15, BMAL1, CPPED1, PTPRS, CHI3L2, SIRPB2, NECTIN2, SH3TC1, TNFSF15, STAC3,
KIAA0040, BET1, TNNI1, KANK2, SCGB1D1, HMG20A, IQSEC1, NEURL1, CERK, SPARCL1, PODXL, TSPAN3, DNAJC19, HLA-DRB5, DOK2, RGPD1, THY1, ZNF77, TNFRSF21, MAB21L1, GABRB2, SOX9, CLVS1, DIPK1B, CCDC71L,
EHD4, RBFOX2, NLGN4X, NBEA, NHSL1, RERGL, PID1, MTUS2, SLC9D1, ACP3, CNTNAP5, GAPT, NUDT16, EVC2, CYP2C8, TRPC6, BTLA, NDUFB4, DNMBP, OSBPL10, NIBAN3, CAMKV, RASAL1, ATXN1, TRERF1,
DYRK2, PPDPFL, CLCN5, TRIM9, RASA4B, ARHGEF28, EDA2R, TTC23, SLC4A10, FRY, CHST2, NCF2, MORC4, VSIG10L, NELL2, FCRLB, SCAMP5, LIMK1, FAM234B, ITPR2, AQP7, ACCS, LRCH2, SEPSECS, ROBO2,
CTBP2, PRKCI, LSR, PPP3CA, NT5C3A, ST14, MMP15, PPM1E, PKIA, LIMS2, MAPRE2, SEC62, UGT2A3, NUB1, NEBL, DIP2B, TRANK1, TNRC6C, BMP3, USP27X, MYBPHL, GLI1, RPSA2, SCRT1, FABP6,
KLLN, MYO1D, MUC19, ARHGAP18, RIMS2, B4GALNT3, JAKMIP2, RNF144B, PCDHGA7, KHK, DST, ARHGEF17, AMPD3, NDUFA11, BOLA2-SMG1P6, ONECUT2, FNDC3A, PSMA8, HOXA7, EIF5A2, FGD4, TSPAN13, LILRB2, CAMK1D, FGGY,
TAC3, MCTP1, PXDNL, GXYLT1, BCR, ZFPM1, KYNU, ABCC5, PCDH9, IQGAP2, DERL3, UBE2F, AEBP1, INF2, TCL1A, RIC3, CADPS, UQCR11, PTPRB, PRG2, TRIO, MMRN1, IL7R, SIGMAR1, PWWP2B,
STK17B, LARGE1, SLC6A5, ADAMTSL5, ADGRA2, KIAA0513, SERPINI1, PPM1H, PRKCZ, STX3, MAP3K20, TIGIT, PCDHA6, PARP8, ASAP1, KCNH2, KCNMB3, LILRA2, IGSF9B, CRMP1, MPP2, PDIA5, PKN1, ARID1B, MAPKBP1,
PATE4, FCGR2B, BBX, EEF1A2, FOXP2, PARP9, PDCD4, DEMA1

Down-regulated or lower (351):
AAR2, ABCD4, ACOT2, ADAM23, AGK, AK5, AKIP1, ALCAM, ANXA2, ANXA5, APBB2, ARHGAP31, ARHGAP44, ARHGEF33, ARHGEF37, ARL6, ARL8B, ARMCX5, ASPH, ATL3, ATN1, ATP1B1, ATPAF1, ATRN, AURKC,
BBS5, BCAP29, BCAT2, BCL2L2, BMAL2, BOLA1, C12orf75, CAMK1, CAMK2N1, CAMK4, CASP6, CASP7, CCDC144A, CCDC186, CCND1, CD44, CD58, CD83, CGAS, CGGBP1, CHMP2B, CIBAR1, CLIP1, COL5A1, COQ3,
CPLANE1, CPOX, CPT1C, CPXM1, CRBN, CTIF, CUX2, CUZD1, CYBRD1, DDAH1, DGKE, DNAJA4, DNAJC5B, DPY19L4, DTX3, DYNLT1, EGLN1, EIF2S3B, EIF3E, EPS15L1, ETV4, EZR, FA2H, FAM221A, FAM24B,
FAN1, FBLIM1, FBXO2, FBXO6, FKTN, FOXL1, FOXO3B, FZD8, GALE, GALNT2, GATM, GGH, GGPS1, GK5, GLI3, GPC4, GPR137B, GPRASP1, GPRC5A, GPX7, GSTM1, GSTM2, GSTM4, H1-0, H2AJ,
HACE1, HEATR1, HEATR9, HENMT1, HLA-DQA2, HLA-DRB3, HOXA10, HSD11B2, HSPA12B, HSPA1A, HSPA1L, HTATIP2, IFT56, IFT74, IGF2BP1, IL40, IL9R, INA, INPP1, INPP5F, IRF2BP2, ITGA3, ITPRID2, IVD, JAK3,
KANK1, KCNK6, KCTD3, KIAA1549, KIF13A, KIFBP, LACTB2, LAX1, LGALS3, LIAT1, LMCD1, LOXL2, LRCH3, LRRC1, LTA, LY6E, MAN2A2, MAP3K9, MAST2, MCAM, MDFIC, METTL15, MICU3, MKS1, MLH3,
MPP3, MRPL45, MRPS21, MSL3B, MSRA, MTCL1, MTR, MYADM, MYCBP2, NALF2, NAP1L5, NBPF4, NCOR2, NEXN, NIBAN1, NLRP11, NLRP3, NLRP4, NME4, NMI, NR1I2, NRBP1, NXPE3, OAS3, OSGIN2,
PACSIN1, PAG1, PARK7, PARP15, PCBP4, PCDHGC3, PCK1, PDE6B, PDE7B, PDK3, PELO, PEX11A, PEX2, PHF13, PHF21B, PHGDH, PHKA1, PHYHD1, PIGY, PJA1, PKN3, PLPP3, PLPP5, PLSCR1, PLXNB1,
POU4F1, PRAF2, PRKCA, PRXL2A, PTK2, PTPDC1, PTPN20, PYURF, QNG1, QPCT, RAB25, RAB34, RAB4A, RADX, RAMACL, RBBP9, RBMS1, RGPD3, RHBDD1, RIBC2, RIC8B, RIPK3, RNASEL, RNF144A, RPP25,
RPS6KA3, RTL8C, RUNX2, S100A11, SCCPDH, SCIMP, SDR42E1, SELENON, SERPINB9, SERPINF1, SH3YL1, SIRPA, SKI, SLC25A24, SLC35G1, SLC38A5, SLC44A1, SLC4A11, SLFN13, SLTM, SMPDL3A, SMYD3, SNRPN, SNURF, SNX20,
SNX5, SOAT1, SOCS6, SPIN3, SPINT2, SPIRE1, SQOR, SRR, STAM2, STK38L, STOX1, SVIP, SYDE2, SYTL3, TAOK1, TBC1D23, TBC1D8B, TBCE, TCEAL1, TCEAL8, TDRD1, TDRD7, TFCP2, TFG, THEM4,
TIRAP, TK2, TM6SF1, TMCO4, TMEM216, TMEM254, TMEM44, TMSB15B, TNFAIP3, TNS3, TOX4, TP53BP2, TPM2, TRMT10B, TUBB4A, UBTD2, UBXN10, UBXN2A, UCHL1, UEVLD, UGGT1, UPP1, USP40, USP44, USP7,
VILL, VPS13B, VPS35L, VWA2, VWA7, VWCE, WDR35, YBX3, ZBTB38, ZC3HAV1, ZC3HAV1L, ZFP3, ZFP30, ZFP37, ZIM3, ZNF141, ZNF155, ZNF222, ZNF239, ZNF256, ZNF280B, ZNF280D, ZNF283, ZNF286A, ZNF300,
ZNF32, ZNF329, ZNF354B, ZNF382, ZNF385B, ZNF491, ZNF496, ZNF503, ZNF518B, ZNF544, ZNF577, ZNF595, ZNF606, ZNF619, ZNF630, ZNF649, ZNF669, ZNF695, ZNF718, ZNF780A, ZNF793, ZNF844, ZNF846, ZNF879, ZSCAN18,
ZSCAN9

Gene list: GSE151612 0 V 11 PRACINOSTAT HUMAN
Study: GSE151612
